# MCF7 RESMINOSTAT 10NM 24H

Organism: Homo sapiens
Source: Enrichr library Sciplex Drug Perturbation Signatures 2025
Set type: genes differentially expressed after treatment with a drug or compound
Resource: https://jaspar.elixir.no/

Up-regulated or higher (498):
MACROH2A1, ELF2, ERRFI1, DDAH1, SEPTIN11, SH2B1, DSPP, CALCR, MAPK6, ABTB2, SERPINE1, VPS13A, RFX1, GABPB1, CKS2, BASP1, KIF23, TRA2A, ASF1B, MIER1, AREG, SUPT16H, RREB1, TLK2, ITGB1,
ATP1B3, KIAA0319L, FARS2, CSDE1, ITGAV, SYNE2, EEIG2, SPG11, ERLIN2, TFAP2C, PRPF38B, CDK5RAP2, GOLGA8B, PSMD1, AOPEP, SFXN2, PTK2, RAB10, RAP2C, MAF1, CTNNA3, GNB2, ATG7, ARID2, ITPKC,
TAF7, ZNF106, CEP135, MTR, REPS2, UBE4B, PREX1, BRCA1, RPL31, KIF2A, ZFYVE16, GLCCI1, ARL15, OS9, DSTYK, LMNB2, CUTC, RHOD, AHNAK, H2AC6, SLC25A25, CTCF, DHX36, ACVR2A, PSME4,
TRIR, GTF3C2, CTNNA1, HSPH1, RHEB, ABCC5, EXOC4, ZFR, HELZ, TAOK1, NCAM2, COXFA4, CELSR2, NT5DC1, ABL1, XRCC2, CHMP1A, ADAMTS19, DYM, TMBIM4, REPS1, CD47, PLA2G6, TGOLN2, RCL1,
NF1, JAK1, MKI67, NIPBL, TRIQK, LGALS3, EVI5, KIAA0586, SYT10, NRAS, KDELR1, NDUFV3, CLIC4, SLC38A1, DCPH1, TMEM248, FOXA1, PGCKA1, CGGBP1, HERC1, AKAP9, EIF3H, CEP63, SYT12, THOC2,
BTAF1, RPL5, RAB40C, HIPK3, DMXL2, TTF1, YWHAQ, PPM1K, CCSER1, RPN1, TMEM131, STK4, CNNM2, ATOSA, KRT18, PRLR, GOLGA4, PLOD2, OPHN1, CRYBG1, CCND3, DLC1, RIC8B, ZNF609, DNMT1,
SH2D4A, ZMYM2, R3HDM2, HMGN1, KIAA1958, RAD21, UFL1, IREB2, TDG, GPC6, LMBR1, PCGF6, PIP5K1A, SLC7A6, MAP4K5, LITAF, AGFG1, GNAS, PTBP3, TNRC6B, CHD3, RANBP9, SETD2, KDM5B, CEP95,
SOX4, VCL, NRIP1, VMP1, ABHD12, MED23, GNS, SMC6, FANCC, FHIT, TRIM28, TPM3, XRCC5, SCD, XPC, FOXN3, SMC5, RBM39, ATP5MC2, THRB, STXBP3, DSTN, VPS8, LUC7L3, CEP192,
CHCHD2, TOB1, CHD8, PPM1D, NECAB1, VPS51, ZDHHC20, TESK2, CCDC150, WDFY3, BCAS1, NINL, GATAD2B, CENPB, CD59, SLC30A5, NME1, EYA2, FOXO3, TPM4, GABPB2, MACC1, MAVS, H4C3, PRKCE,
B4GALT1, RETREG3, SCARB1, R3HDM1, DNAJC5, LYPD6, LARS2, SDCCAG8, TUBB4B, RGS6, IGFBP5, KIAA1217, ANTXR1, MYB, CENPF, LONRF2, TRIM4, HS1BP3, RPL37A, EEF2, THBS1, TMEM181, PSEN1, RDX, WAC,
GLRA3, UBE2B, PARD6B, HUWE1, ST6GALNAC2, PKP4, MTHFD2, MAN2A1, PSMD4, SREBF2, MACROD2, EIF2AK1, GRHL2, BABAM2, CEP350, DENND1A, ZSWIM6, IER5L, HECTD1, RNF213, ARHGAP5, SLC25A2, STC2, NUMA1, EDEM3,
COG4, COPB2, TMEM64, POGZ, SRPK2, SMYD3, RMND1, TMEM260, AARS1, RBFOX2, GNAI2, ITPRID2, BCAS3, FBXO11, SMIM15, RBBP8, KDM1A, AGR2, TBC1D5, SNX27, GPRC5A, BRIP1, METTL25, ZNF33B, KRT19,
MRPL11, HMCN1, NR6A1, ARRDC1, AP1S3, BMPR1A, UBE2I, CEP128, CERS4, RAD51B, CENPP, PTPRK, FOXP4, KIDINS220, KALRN, IFT140, SPTSSB, BAG6, ZNF133, LMX1B, SMIM14, AAK1, ENTPD6, IRF2BPL, FYCO1,
STRN3, REST, JTB, TFAP2A, TEAD1, CLDN4, UGDH, RAP1B, KRT8, ACIN1, CPEB4, ATP6V0B, RAB5A, SMC3, GANAB, LRRC58, MIPOL1, EML5, CEP70, DUSP16, ERBB4, ELOVL7, PARD3B, TMC7, TAB2,
PIAS1, KIF16B, SLC24A3, UBR1, ITSN2, MBD5, PTPRG, TUBD1, LNX1, CMBL, TSC22D2, SAMD12, CBFA2T2, SLC35A4, TRIM37, CPSF2, CHURC1, EIF2A, NEDD9, PREPL, TTLL10, ANKRD17, MPHOSPH9, ST8SIA6, DCAF5,
TSPAN12, KMT2C, SLC25A24, SRP54, KIF14, MBTD1, PHF3, NUCKS1, UBL4A, ANLN, RNF19A, EIF4G3, RABL6, CYB5B, NAALADL2, KLHL24, YWHAZ, PATJ, UBE2R2, ROCK2, UNK, FAM107B, SMAD3, XRCC6, ARFGEF2,
PI4KB, VIRMA, ABL2, SNX1, DEK, MTUS1, POTEF, RBM12B, ARL6IP5, HNRNPUL1, TNRC18, CNKSR3, ANKIB1, MACO1, GNGT1, TMEM150C, RSL24D1, NR2F2, ABAT, NUCB1, BCAR3, TMEM135, STX6, SENP6, CAV1,
KLHL12, NRCAM, XPO1, SIK3, ZNF875, PROC, IGSF3, HIF1A, INVS, NUP210L, ALG8, HACD2, HSPB1, GSTM3, SLC38A2, TBL1XR1, RPL8, ACSS3, ATP6V1C1, ARF1, SLC7A2, RIOX2, MYO1B, CCDC83, IRS2,
ZDHHC17, SDC4, ABHD17B, COX5B, TPM1, ZHX3, MMAB, CAMKMT, NDUFB11, SLC39A6, SEC62, ATP1B1, MRPL10, PCED1B, RNF10, MEIS1, SLC6A14, ID2, PHIP, WWOX, PPP1R15B, ANXA2, MSH2, TYW5, CDV3,
DPP8, LNPK, ICA1, ZFHX3, DHTKD1, WDR44, CEMIP2, CGN, PUM2, MIA2, ECD, PACS1, MYH14, TMEM184C, TRMT112, CAMTA1, ZNF91, MRPS18B, NR4A1, BRWD1, KIAA1328, HSP90AB1, RHPN2

Down-regulated or lower (499):
ABCA2, ABHD3, ABI2, ABLIM1, ABR, ACBD5, ACBD6, ACOT7, ACSL3, ACTG1, ADAM17, ADNP, AFF4, AGAP1, AGO2, AHCTF1, AMBRA1, ANKLE2, ANKRD11, ANKRD27, ANKS1A, APBB2, APMAP, APPBP2, APRT,
ARFGEF3, ARID3A, ASCC3, ASH1L, ATAD2, ATP1A4, ATP2A2, ATP5MF, ATP9A, ATXN1, ATXN2L, AVL9, BAZ1A, BCL2, BCL9L, BCR, BIRC6, BMP7, BMPR2, BPTF, BRD4, BSG, BTBD9, BTRC, BZW2,
CACNA1C, CACUL1, CADM1, CANX, CCNI, CCNT1, CCNY, CCT3, CD164, CD81, CDC14A, CELSR1, CHCHD3, CHD4, CHD7, CLASP2, CLSTN2, CLTC, CMYA5, COP1, COPE, CORO1B, CPT1A, CSE1L, CSNK1G1,
CTNND2, CTSA, CUL3, CUX1, CXXC5, CYB561, DCAF10, DCAF7, DDX56, DDX6, DENND1B, DENND2C, DENND4C, DHCR7, DIP2C, DMXL1, DNASE1L1, DNMBP, DOCK1, DOCK7, DOCK9, DPYD, DTNA, DYNC1H1, EARS2,
EEA1, EEF1D, EEF2K, EHBP1, EIF3G, EIF4A1, ELOF1, ELP4, EML4, ENO1, ENOSF1, ENSA, EPC1, EPCAM, EPHA6, ERBB3, ERG28, ERGIC1, ESYT1, EXOC6B, FARP1, FASN, FBXL17, FBXL18, FBXW4,
FCHO2, FLNA, FMN1, FNBP1, FOXJ3, FOXP1, FRYL, FTCDNL1, FUBP3, FUS, FUT8, G3BP1, GAB2, GALNT2, GALNT6, GAPDH, GARNL3, GATA3, GFRA1, GIGYF2, GINM1, GIPC1, GNA12, GNA13, GNAQ,
GNB1, GPATCH2, GPATCH8, GPD2, GRINA, HELZ2, HERC2, HIVEP3, HNRNPA1, HNRNPA2B1, HOMER2, HP1BP3, HS6ST1, HS6ST3, HSPD1, IDH2, IFI27, IFI6, IGF1R, INO80, INPP4B, IPO4, IQCK, IST1, ITCH,
ITGB4, JARID2, JMJD1C, JPT1, JUP, KANSL1, KAT6B, KCNK6, KDELR2, KDM2A, KIF13A, KPNA6, KYNU, LARGE1, LARP1, LARP4B, LCLAT1, LCORL, LDHA, LDLRAD4, LGALS3BP, LIMS1, LLGL2, LMNA, LNPEP,
LOC112694756, LRCH1, LRIF1, LRIG1, LRP10, LRP1B, LRPAP1, LRRFIP1, LTBP1, MALRD1, MAN1A1, MAN2C1, MAP2K1, MAP2K4, MAP2K5, MAP3K20, MAP4, MAP4K4, MAPK1, MARCKSL1, MARF1, MARK3, MAST4, MASTL, MCM9,
MDM2, MED12L, MED13, MEF2A, MGAT5, MLLT3, MREG, MROH1, MRPL13, MRTFA, MSI2, MTCL2, MTDH, MTHFD1L, MTIF2, MYO10, MYO1D, MYO5B, MYOF, NAA10, NAP1L1, NARS2, NAV1, NCEH1, NCOA1,
NCOA2, NCOA3, NCOR1, NCOR2, NECTIN2, NEMF, NFAT5, NHERF1, NHP2, NIBAN2, NKAIN1, NOP56, NOS1AP, NPDC1, NR1H2, NRBP1, NRDC, NRF1, NSD1, NSD2, NSMCE2, NSUN2, NT5C2, NUP155, OSBPL10,
P4HB, PABPC1, PAN3, PAPOLA, PARK7, PBX3, PCBP2, PCBP3, PCDH7, PCLO, PCMT1, PCNX1, PCNX2, PCSK6, PDLIM5, PDSS2, PFKFB3, PFKL, PFKP, PFN1, PHAX, PHLPP2, PI4KA, PIK3CB, PIKFYVE,
PITPNC1, PKM, PLCB1, PLEC, PLEKHA5, PLK2, PLXNA4, PNKD, POLR1A, PPDPF, PPFIA1, PPIB, PPM1E, PPP2R5E, PPP3CA, PRKD2, PRKDC, PRKRIP1, PRR11, PSMC5, PTEN, PTGES3, PTP4A2, PTPN3, PTPN4,
PUS7, PXDN, QTMAN, RAB11FIP3, RAB1A, RAB22A, RAB6A, RAD18, RAD9A, RALGAPA1, RANBP17, RARG, RARS1, RBM6, RERG, RFWD3, RHOBTB3, RNASE12, RNF13, RORA, RPL11, RPL18A, RPL27A, RPL28, RPL30,
RPL32, RPL36, RPL37, RPL4, RPL6, RPL7, RPL7A, RPLP0, RPLP1, RPLP2, RPN2, RPS11, RPS15, RPS19, RPS21, RPS25, RPS28, RPS29, RPS3, RRBP1, RSF1, RSRC1, S100A10, SBF2, SCAF8,
SCAMP2, SCD5, SEC11A, SEC31A, SEPTIN7, SEPTIN9, SERPINA3, SET, SETD5, SETDB1, SETX, SFTPA2, SHANK2, SHISA9, SIN3A, SIPA1L1, SKI, SLC16A7, SLC19A1, SLC20A2, SLC25A1, SLC35E3, SLC4A10, SLC4A7, SLC52A2,
SLC7A1, SLTM, SMG5, SMIM44, SMPD4, SND1, SNRPD2, SNU13, SOS2, SPAG9, SRBD1, SREBF1, SRGAP1, SRGAP2, SRMS, SRP72, SRSF11, SSR1, STAG2, STARD13, STAT1, STK24, STK39, SULF2, SVIL,
SYTL2, TAF2, TAF3, TANC2, TANK, TASOR2, TBC1D22A, TBL1X, TCF7L2, TET2, TEX2, TFF1, THOC7, THSD4, TIAM1, TM7SF2, TMED10, TMEM117, TMEM131L, TMEM44, TMPRSS4, TNKS2, TNRC6A, TOB2, TOMM20,
TP53, TPT1, TRAF3, TRAP1, TRAPPC9, TRIM24, TRIM33, TRIM8, TRIO, TRIP12, TRPM7, TRPS1, TRRAP, TSEN2, TUSC3, TXLNG, TXN2, UBB, UBC, UBE2D2, UBE2E1, UBE2E2, UBE2Z, UPF2, USP25,
USP3, USP32, VAPA, VAV2, VCP, VHL, VPS53, VPS72, VSIG10, XPO6, XPOT, YWHAE, ZC3H18, ZFAND3, ZFP36L2, ZFP64, ZFYVE9, ZMYND8, ZNF148, ZNF394, ZNF652, ZNF791, ZNF83, ZNRF3
